Gene list: CPC013 A549 24H-s1175-10.0
Species: Homo sapiens
Database: Enrichr library LINCS L1000 Chem Pert
Set type: genes differentially expressed after treatment with a drug or compound
Resource: https://clue.io/

Up-regulated or higher (96):
- AAGAB (alpha and gamma adaptin binding protein)
- ABCA1 (ATP binding cassette subfamily A member 1)
- ABHD2 (abhydrolase domain containing 2, acylglycerol lipase)
- ACO2 (aconitase 2)
- ACTL7A (actin like 7A)
- ADAP1 (ArfGAP with dual PH domains 1)
- ADCY9 (adenylate cyclase 9)
- ADGRE5 (adhesion G protein-coupled receptor E5)
- ALDOA (aldolase, fructose-bisphosphate A)
- AMFR (autocrine motility factor receptor)
- ANKRD12 (ankyrin repeat domain 12)
- AP3S2 (adaptor related protein complex 3 subunit sigma 2)
- ARF4 (ARF GTPase 4)
- ARID4B (AT-rich interaction domain 4B)
- ASF1A (anti-silencing function 1A histone chaperone)
- ASPN (asporin)
- ATOSB (atos homolog B)
- CAPN3 (calpain 3)
- CAPN5 (calpain 5)
- CD163 (CD163 molecule)
- CD40 (CD40 molecule)
- CD81 (CD81 molecule)
- CEP164 (centrosomal protein 164)
- CEP68 (centrosomal protein 68)
- CGA (glycoprotein hormones, alpha polypeptide)
- CHRDL1 (chordin like 1)
- CLN3 (CLN3 lysosomal/endosomal transmembrane protein, battenin)
- CLU (clusterin)
- CNOT6 (CCR4-NOT transcription complex subunit 6)
- CNTN2 (contactin 2)
- COX7A2 (cytochrome c oxidase subunit 7A2)
- CREB3L1 (cAMP responsive element binding protein 3 like 1)
- CRYZ (crystallin zeta)
- CST8 (cystatin 8)
- CUL5 (cullin 5)
- CYP1A2 (cytochrome P450 family 1 subfamily A member 2)
- CYP2A7P1 (cytochrome P450 family 2 subfamily A member 7 pseudogene 1)
- EAF2 (ELL associated factor 2)
- ELP4 (elongator acetyltransferase complex subunit 4)
- ENSA (endosulfine alpha)
- EP300 (EP300 lysine acetyltransferase)
- ERG28 (ergosterol biosynthesis 28 homolog)
- FAM184A (family with sequence similarity 184 member A)
- FBXO24 (F-box protein 24)
- FERMT2 (FERM domain containing kindlin 2)
- FMO5 (flavin containing dimethylaniline monoxygenase 5)
- FRS2 (fibroblast growth factor receptor substrate 2)
- FZR1 (fizzy and cell division cycle 20 related 1)
- GNG5 (G protein subunit gamma 5)
- GRM4 (glutamate metabotropic receptor 4)
- HK1 (hexokinase 1)
- HSPH1 (heat shock protein family H (Hsp110) member 1)
- IDS (iduronate 2-sulfatase)
- IGFBP1 (insulin like growth factor binding protein 1)
- IGHM (immunoglobulin heavy constant mu)
- IL12A (interleukin 12A)
- IL16 (interleukin 16)
- ITGA2 (integrin subunit alpha 2)
- ITSN1 (intersectin 1)
- KIF17 (kinesin family member 17)
- KIR3DX1 (killer cell immunoglobulin like receptor, three Ig domains X1 (pseudogene))
- KNG1 (kininogen 1)
- LHX1 (LIM homeobox 1)
- LSM14A (LSM14A mRNA processing body assembly factor)
- MELK (maternal embryonic leucine zipper kinase)
- MIA2 (MIA SH3 domain ER export factor 2)
- MYO1F (myosin IF)
- NOL3 (nucleolar protein 3)
- NPEPL1 (aminopeptidase like 1)
- NPM1 (nucleophosmin 1)
- NRXN2 (neurexin 2)
- OR10J1 (olfactory receptor family 10 subfamily J member 1)
- PIGF (phosphatidylinositol glycan anchor biosynthesis class F)
- PKP3 (plakophilin 3)
- PPP1R14D (protein phosphatase 1 regulatory inhibitor subunit 14D)
- PPP1R17 (protein phosphatase 1 regulatory subunit 17)
- PPP2R5D (protein phosphatase 2 regulatory subunit B'delta)
- PRL (prolactin)
- PTGES (prostaglandin E synthase)
- PTK2B (protein tyrosine kinase 2 beta)
- RASGRF1 (Ras protein specific guanine nucleotide releasing factor 1)
- RBPMS (RNA binding protein, mRNA processing factor)
- REEP4 (receptor accessory protein 4)
- RTN3 (reticulon 3)
- SCYL3 (SCY1 like pseudokinase 3)
- SHTN1 (shootin 1)
- SLC25A46 (solute carrier family 25 member 46)
- SPACA9 (sperm acrosome associated 9)
- STIMATE (STIM activating enhancer)
- SULT1E1 (sulfotransferase family 1E member 1)
- SYNRG (synergin gamma)
- TBC1D1 (TBC1 domain family member 1)
- TM4SF1 (transmembrane 4 L six family member 1)
- TMEM230 (transmembrane protein 230)
- TP53BP1 (tumor protein p53 binding protein 1)
- ZSCAN32 (zinc finger and SCAN domain containing 32)

Down-regulated or lower (56):
ALX3, AMACR, ASPH, ATG12, ATP6V1D, BHLHE40, BZW1, CACNA1I, CACNG4, CACNG5, CARMIL1, CDC40, CDC45, CDK10, CDK13, CEP57, CEP85, CHD7, CHRNA5, CIAO3, CPNE6, CYB561D2, DBH, DR1, ECEL1,
EPS8L2, ESRRA, FAIM, FAM149B1, FAM153A, FGF2, FNDC4, FYN, GABBR1, GALE, HLA-DRA, HNRNPA3, ITGB4, KXD1, MAPKAPK5, NALF1, NR3C1, NR3C2, P2RY14, PLSCR1, PXN, QTMAN, RAB31, RBCK1, RFC2,
RFX5, SH3BP5, TJP1, XBP1, ZNF839, ZPBP
